# 9-ING-41_Panc 03.27

Organism: Homo sapiens
Source: Harmonizome dataset Tahoe Therapeutics Tahoe 100M Perturbation Atlas
Set type: drug perturbation
Association: gene-drug perturbation associations by differential expression of gene following drug perturbation
Measurement: gene expression by RNA-seq

9-ING-41 perturbation in Panc 03.27 cell line (Tahoe Therapeutics)

Increased expression (100):
ITGA2, PABPC1, HSP90AB1, LOC102724023, LAMB3, RPS3, GAPDH, TXNIP, GPRC5A, RACK1, PARP14, RPS12, HSP90AA1, RPL18, PCLO, B2M, EIF1, KRT19, RPL32, RPL12, KLF6, SQSTM1, RPL26, DSG2, DSPP,
ARRDC3, ACTG1, AHNAK, TACSTD2, DCBLD2, LPP, ANKRD12, EEF2, PHLDB2, SVIL, RIMKLB, IFI27, CTNNB1, ANXA2, IRS2, LDHA, SOX9, DDX5, SPTBN1, ATP1B1, SON, EPS8, DST, RPL36, MACF1,
TOP2A, RPL8, MKI67, ARL6IP1, JMJD1C, FNDC3B, NR3C1, SPATS2L, SET, WWC1, RPS2, FOXP1, PGK1, EIF4G2, SMAD3, CD59, PTBP3, EHF, PRELID2, EPCAM, ZNF292, SYNE2, ARHGAP29, SERPINB1, CDCP1,
ETS1, LAMC2, IL6ST, RPL23A, TAF1D, IFIT3, ATF3, RNF213, ZBTB20, IMMP2L, DYNC1H1, RPL7, SNX9, SLC38A2, TMEM123, TPT1, ITGA6, CKAP5, MX1, NPM1, ENO1, NAMPT, EIF4A2, EMP1, IFITM3

Decreased expression (100):
PTMA, FTL, RPL35A, IGFBP3, FTH1, RPL31, MUC4, VEGFA, TPM4, TMSB10, WFDC2, F3, FUT8, HLA-A, TIMP2, FN1, ATP5F1B, SULF2, RAB7A, RCOR1, INTS6, HLA-B, RPS13, RABGEF1, MAP3K13,
VCL, KDM2A, SLC2A1, HLA-C, MAML2, NUFIP2, CALR, C3, ABHD3, PPDPF, TRAF3, SCD, ASPH, SIPA1L3, GSK3B, POLR2A, RPS24, POTEF, TAX1BP1, AGAP1, RPL38, RPL7A, ITGA3, JUP, SHANK2,
TAF15, NUMB, RPS20, EGR1, JARID2, C6orf132, ACTN4, UBE2H, P4HB, KDM5B, MAP4K4, RPS10, HSPA5, GNAS, WWTR1, TMOD3, HERC4, UBE2R2, PLEKHA5, CLIP2, SLCO3A1, BLZF1, NT5C2, NDRG1, DAPK1,
ERO1A, ZNF451, FBXO11, HMGB1, NFAT5, DNM2, GGNBP2, HDGF, SYT14, TAPBP, TNFAIP2, MCU, PRKRIP1, MYH14, USP53, SMURF1, YBX1, CTSD, CAMK2N1, SMURF2, ANKRD17, ENO2, RPLP1, CUL3, FOSL1
